Fostamatinib (disodium hexahydrate)_HepG2/C3A
Homo sapiens, Harmonizome dataset Tahoe Therapeutics Tahoe 100M Perturbation Atlas

Fostamatinib (disodium hexahydrate) perturbation in HepG2/C3A cell line (Tahoe Therapeutics)

Set type: drug perturbation
Association: gene-drug perturbation associations by differential expression of gene following drug perturbation
Measurement: gene expression by RNA-seq

Increased expression (100):
C3 SERPINE1 FNDC3B SPTBN1 ERRFI1 MDM2 DDIT4 PLOD2 LRMDA ELL2 P4HA1 GBE1 VEGFA BNIP3 ROBO1 SLC41A2 RALGAPA2 AFDN ZNF292 MYH9 TNS1 MXI1 PTBP3 NEDD4L MLLT10
EEF1A1 FMNL2 MBNL3 VPS54 CDK19 FHIP1A BNIP3L DTNA HELZ SORL1 RAPGEF1 SERPINA3 KIF1B CAMTA1 RNF19A INSIG2 LRRTM4 WNK1 RAB6A PTPRM YAP1 PRELID2 MAGI2 SESTD1 KMT2C
RPL3 SLC11A2 KDM7A PUM2 NDRG1 CCNL1 P4HB AUH MTUS1 WDFY2 FAM13A DSCAM RB1CC1 TNFAIP3 MACF1 GRK3 PDE8A CLASP1 QKI ABCA1 PHYHIPL EIF4B FBXO42 DENND4A HS2ST1
LRRC1 BHLHE40 FNIP1 RICTOR USP47 MSI2 NFATC2 HIVEP2 TBC1D8 HLF FLNB MAP4K3 PIAS2 KRT8 KTN1 ESYT2 ELF3 CCNY ITPR2 MAN1A1 B4GALT5 LYZ WAC MTSS1 TCF7L2

Decreased expression (100):
- IGF2 (insulin like growth factor 2)
- SERPINA1 (serpin family A member 1)
- MT2A (metallothionein 2A)
- TPT1 (tumor protein, translationally-controlled 1)
- TIMP1 (TIMP metallopeptidase inhibitor 1)
- GAPDH (glyceraldehyde-3-phosphate dehydrogenase)
- RPL11 (ribosomal protein L11)
- VCL (vinculin)
- RPLP1 (ribosomal protein lateral stalk subunit P1)
- RPL35A (ribosomal protein L35a)
- EGR1 (early growth response 1)
- TMSB10 (thymosin beta 10)
- AKAP12 (A-kinase anchoring protein 12)
- ITGAV (integrin subunit alpha V)
- RPS24 (ribosomal protein S24)
- ANKRD1 (ankyrin repeat domain 1)
- HSP90B1 (heat shock protein 90 beta family member 1)
- RPL23 (ribosomal protein L23)
- LOC112694756 (uncharaterized LOC112694756)
- RPL31 (ribosomal protein L31)
- GPC6 (glypican 6)
- DLC1 (DLC1 Rho GTPase activating protein)
- RPL34 (ribosomal protein L34)
- FTL (ferritin light chain)
- EHBP1 (EH domain binding protein 1)
- SLC38A2 (solute carrier family 38 member 2)
- NKD1 (NKD inhibitor of Wnt signaling pathway 1)
- APOA2 (apolipoprotein A2)
- RPS6 (ribosomal protein S6)
- FN1 (fibronectin 1)
- SCD (stearoyl-CoA desaturase)
- DNAH17 (dynein axonemal heavy chain 17)
- BCL2L1 (BCL2 like 1)
- ITGB1 (integrin subunit beta 1)
- SMURF2 (SMAD specific E3 ubiquitin protein ligase 2)
- RRBP1 (ribosome binding protein 1)
- RPLP2 (ribosomal protein lateral stalk subunit P2)
- HSPA5 (heat shock protein family A (Hsp70) member 5)
- A2M (alpha-2-macroglobulin)
- PTCHD4 (patched domain containing 4)
- LMCD1 (LIM and cysteine rich domains 1)
- FBF1 (Fas binding factor 1)
- RPL38 (ribosomal protein L38)
- HMGA1 (high mobility group AT-hook 1)
- GPC3 (glypican 3)
- FARP1 (FERM, ARH/RhoGEF and pleckstrin domain protein 1)
- HSPD1 (heat shock protein family D (Hsp60) member 1)
- STAT1 (signal transducer and activator of transcription 1)
- IER3 (immediate early response 3)
- PLCB1 (phospholipase C beta 1)
- RPS19 (ribosomal protein S19)
- EXT1 (exostosin glycosyltransferase 1)
- IGFBP1 (insulin like growth factor binding protein 1)
- FOXP1 (forkhead box P1)
- FAM107B (family with sequence similarity 107 member B)
- RPLP0 (ribosomal protein lateral stalk subunit P0)
- RPL37A (ribosomal protein L37a)
- RPL26 (ribosomal protein L26)
- GNB1 (G protein subunit beta 1)
- RPS8 (ribosomal protein S8)
- RPS29 (ribosomal protein S29)
- CP (ceruloplasmin)
- PAWR (pro-apoptotic WT1 regulator)
- GPAM (glycerol-3-phosphate acyltransferase, mitochondrial)
- RPS27A (ribosomal protein S27a)
- MYO1E (myosin IE)
- RPL30 (ribosomal protein L30)
- RPL19 (ribosomal protein L19)
- RPL12 (ribosomal protein L12)
- RERE (arginine-glutamic acid dipeptide repeats)
- DDX5 (DEAD-box helicase 5)
- RPS20 (ribosomal protein S20)
- RPS23 (ribosomal protein S23)
- ARIH1 (ariadne RBR E3 ubiquitin protein ligase 1)
- RIGI (RNA sensor RIG-I)
- KLF6 (KLF transcription factor 6)
- RPL5 (ribosomal protein L5)
- GNAS (GNAS complex locus)
- TNFSF14 (TNF superfamily member 14)
- VMP1 (vacuole membrane protein 1)
- BPTF (bromodomain PHD finger transcription factor)
- MAPK8 (mitogen-activated protein kinase 8)
- UGDH (UDP-glucose 6-dehydrogenase)
- PDLIM5 (PDZ and LIM domain 5)
- UBASH3B (ubiquitin associated and SH3 domain containing B)
- TXNRD1 (thioredoxin reductase 1)
- RPS14 (ribosomal protein S14)
- SLC7A1 (solute carrier family 7 member 1)
- KPNB1 (karyopherin subunit beta 1)
- ENAH (ENAH actin regulator)
- ZBTB20 (zinc finger and BTB domain containing 20)
- APOB (apolipoprotein B)
- PTPRK (protein tyrosine phosphatase receptor type K)
- NPAS2 (neuronal PAS domain protein 2)
- BMPR2 (bone morphogenetic protein receptor type 2)
- CALM2 (calmodulin 2)
- IFITM1 (interferon induced transmembrane protein 1)
- ISG15 (ISG15 ubiquitin like modifier)
- FAT1 (FAT atypical cadherin 1)
- RPS16 (ribosomal protein S16)
